# Azithromycin (hydrate)_SNU-423

Organism: Homo sapiens
Source: Harmonizome dataset Tahoe Therapeutics Tahoe 100M Perturbation Atlas
Set type: drug perturbation
Association: gene-drug perturbation associations by differential expression of gene following drug perturbation
Measurement: gene expression by RNA-seq

Azithromycin (hydrate) perturbation in SNU-423 cell line (Tahoe Therapeutics)

Increased expression (100):
- AKAP12 (A-kinase anchoring protein 12)
- STC1 (stanniocalcin 1)
- GAPDH (glyceraldehyde-3-phosphate dehydrogenase)
- TPT1 (tumor protein, translationally-controlled 1)
- HSP90AB1 (heat shock protein 90 alpha family class B member 1)
- BNIP3 (BCL2 interacting protein 3)
- ITGA2 (integrin subunit alpha 2)
- HIF1A (hypoxia inducible factor 1 subunit alpha)
- NAMPT (nicotinamide phosphoribosyltransferase)
- P4HA1 (prolyl 4-hydroxylase subunit alpha 1)
- ZNF292 (zinc finger protein 292)
- RPS12 (ribosomal protein S12)
- ELL2 (elongation factor for RNA polymerase II 2)
- MT2A (metallothionein 2A)
- TRIO (trio Rho guanine nucleotide exchange factor)
- IER3 (immediate early response 3)
- SQSTM1 (sequestosome 1)
- TENT5A (terminal nucleotidyltransferase 5A)
- TXNIP (thioredoxin interacting protein)
- B2M (beta-2-microglobulin)
- OGA (O-GlcNAcase)
- HNRNPU (heterogeneous nuclear ribonucleoprotein U)
- MXI1 (MAX interactor 1, dimerization protein)
- NAP1L1 (nucleosome assembly protein 1 like 1)
- ZBTB38 (zinc finger and BTB domain containing 38)
- BTG1 (BTG anti-proliferation factor 1)
- PRELID2 (PRELI domain containing 2)
- ANKRD1 (ankyrin repeat domain 1)
- DCBLD2 (discoidin, CUB and LCCL domain containing 2)
- JMJD1C (jumonji domain containing 1C)
- ENO1 (enolase 1)
- RPS8 (ribosomal protein S8)
- CTNNB1 (catenin beta 1)
- RPS2 (ribosomal protein S2)
- PLOD2 (procollagen-lysine,2-oxoglutarate 5-dioxygenase 2)
- ITGA3 (integrin subunit alpha 3)
- ALCAM (activated leukocyte cell adhesion molecule)
- HSP90AA1 (heat shock protein 90 alpha family class A member 1)
- PGK1 (phosphoglycerate kinase 1)
- STAT3 (signal transducer and activator of transcription 3)
- MSN (moesin)
- BACE2 (beta-secretase 2)
- WSB1 (WD repeat and SOCS box containing 1)
- ASPH (aspartate beta-hydroxylase)
- BASP1 (brain abundant membrane attached signal protein 1)
- VMP1 (vacuole membrane protein 1)
- PNISR (PNN interacting serine and arginine rich protein)
- NPM1 (nucleophosmin 1)
- BNIP3L (BCL2 interacting protein 3 like)
- HIVEP2 (HIVEP zinc finger 2)
- VCAN (versican)
- RABGEF1 (RAB guanine nucleotide exchange factor 1)
- KIF13A (kinesin family member 13A)
- RPL11 (ribosomal protein L11)
- LRRFIP1 (LRR binding FLII interacting protein 1)
- GADD45B (growth arrest and DNA damage inducible beta)
- PRKRIP1 (PRKR interacting protein 1)
- TFPI (tissue factor pathway inhibitor)
- WDFY1 (WD repeat and FYVE domain containing 1)
- FMNL2 (formin like 2)
- PHF21A (PHD finger protein 21A)
- WDR26 (WD repeat domain 26)
- PCLO (piccolo presynaptic cytomatrix protein)
- DUSP10 (dual specificity phosphatase 10)
- SPSB1 (splA/ryanodine receptor domain and SOCS box containing 1)
- FOXO3 (forkhead box O3)
- PPFIBP1 (PPFIB scaffold protein 1)
- UBE2B (ubiquitin conjugating enzyme E2 B)
- UBR2 (ubiquitin protein ligase E3 component n-recognin 2)
- PRRC2C (proline rich coiled-coil 2C)
- ZEB1 (zinc finger E-box binding homeobox 1)
- YWHAE (tyrosine 3-monooxygenase/tryptophan 5-monooxygenase activation protein epsilon)
- SIPA1L1 (signal induced proliferation associated 1 like 1)
- CSNK1A1 (casein kinase 1 alpha 1)
- PITPNC1 (phosphatidylinositol transfer protein cytoplasmic 1)
- PPP1R15A (protein phosphatase 1 regulatory subunit 15A)
- BZW1 (basic leucine zipper and W2 domains 1)
- UGCG (UDP-glucose ceramide glucosyltransferase)
- ABCA5 (ATP binding cassette subfamily A member 5)
- FAM13A (family with sequence similarity 13 member A)
- NEDD4L (NEDD4 like E3 ubiquitin protein ligase)
- SYNJ2 (synaptojanin 2)
- RPS3 (ribosomal protein S3)
- GBE1 (1,4-alpha-glucan branching enzyme 1)
- ARFGEF3 (ARFGEF family member 3)
- NIPBL (NIPBL cohesin loading factor)
- IGF2R (insulin like growth factor 2 receptor)
- WWTR1 (WW domain containing transcription regulator 1)
- UACA (uveal autoantigen with coiled-coil domains and ankyrin repeats)
- SOX9 (SRY-box transcription factor 9)
- IMMP2L (inner mitochondrial membrane peptidase subunit 2)
- MAGI2 (membrane associated guanylate kinase, WW and PDZ domain containing 2)
- ANXA2 (annexin A2)
- CEP250 (centrosomal protein 250)
- OSBPL8 (oxysterol binding protein like 8)
- ADM (adrenomedullin)
- UBE2H (ubiquitin conjugating enzyme E2 H)
- SLC2A3 (solute carrier family 2 member 3)
- ARRDC3 (arrestin domain containing 3)
- YBX3 (Y-box binding protein 3)

Decreased expression (100):
SOD2, FN1, VIM, FTH1, SPARC, PHLDB2, SLC38A2, CADM1, MYH9, SCD, TMSB10, EEF2, CASK, EXT1, EDIL3, VCL, FRMD4A, EGR1, LOC112694756, PAPPA, PDE10A, THBS1, CLIC4, ADAM12, TAPBP,
CTSD, KCNMA1, AFF4, DST, TNS3, DIAPH2, PNRC1, FNDC3B, PABPC1, NFKBIZ, RNF213, NABP1, PALLD, TXNRD1, COL6A3, HUWE1, RAI14, FLNB, TMSB4X, PARD3, HSPA5, ACTG1, LPP, TMEM123, COL8A1,
PTPRK, UBE2E2, SERPINE1, MORF4L2, ZMIZ1, DLG1, SFTPA2, PARP14, SOX5, IARS1, NCOA7, TANC2, P4HA2, FLNA, TUBB, TKT, ZFAND3, IQGAP1, BICC1, ZCCHC7, ZNFX1, DNER, HMGA1, CSDE1, LOX,
P4HB, FRMPD4, RPS24, RPL35A, SUPT3H, KLHL5, SGMS1, PRR16, SDK1, ITPR3, CLTC, HLA-A, TPM1, TNIP1, CFB, MAML2, MICAL2, CNOT1, RPL3, HMGA2, RBMS3, SRSF3, AKT3, WASF2, SEMA5A
